Organism: Homo sapiens
Source: Enrichr library Sciplex Drug Perturbation Signatures 2025
Set type: genes differentially expressed after treatment with a drug or compound
Resource: https://jaspar.elixir.no/

Up-regulated or higher (498):
ABCA2 ABCC1 ABCC2 ABHD3 ABTB3 ACBD6 ACSL4 ACTN4 ADAM10 AFAP1 AHCTF1 AIFM1 AIMP1 AK3 AKR1A1 AKR1B1 AKR1B10 AKR1C1 AKR1C2 AKR1C3 ALDH1A1 ALDH3A1 ALDH3A2 AMIGO2 ANKRD11
ANKRD17 ANKRD28 ANXA2 AP1B1 AP1S3 APPL2 APRT AREG ARHGAP1 ARHGAP18 ARHGAP21 ARL6IP5 ARPC2 ARTN ATAD2 ATMIN ATP1A4 ATP2B1 ATP2C1 ATP5F1C ATP6V1H ATXN7L1 BBX BCAS1 BCCIP
BCL2L1 BLCAP BLTP1 BMS1 BPNT2 BPTF BZW2 CA12 CADM2 CALR CAMK2D CAMK2N1 CANT1 CANX CAP1 CAPNS1 CARMIL1 CAVIN1 CBX5 CCDC88A CCNJL CCNY CD151 CD63 CD81
CDC42BPA CDC50A CDC5L CDK6 CEACAM6 CENPE CEP170 CGGBP1 CHD7 CHST11 CLEC16A CLPTM1 CNNM1 CNOT1 COASY COL18A1 COLGALT1 COPE CORIN COX6B1 COX8A CPLANE1 CPSF2 CST1 CST3
CTSA CTSC CUEDC1 CUL3 DAG1 DCAF17 DCBLD2 DCLRE1C DDX18 DDX42 DDX56 DDX6 DENND4C DIAPH1 DIAPH2 DMWD DNAAF9 DNAJB14 DNAJC22 DNAJC5 DNAJC7 DNASE2 DNTTIP2 DPYSL2 DSPP
DST DSTN DYNC1LI2 ECHDC2 EIF1 EIF4A3 EIF5AL1 EIF5B ELF3 ENDOV ENO1 EPB41L1 EPHX1 EPN2 EPRS1 EPS15L1 ERC2 ERCC3 ERCC6 EXOC3 EXOSC1 FAM193A FAM234A FAT1 FAU
FBH1 FBL FBXO42 FBXO9 FIGN FKBP10 FKBP8 FLNA FNBP4 FOCAD FOXJ3 FTL G3BP2 GABRB3 GALNT1 GANAB GAPDH GCLM GDE1 GHITM GINM1 GLIS3 GNG5 GOLGA2 GPRC5A
GPX2 GRB2 GSE1 GSTP1 GTF2IRD1 H3-3B HACD3 HDGF HIF1A HIF1AN HMGCR HMGCS1 HNRNPC HSP90AA1 HSPA9 ICE1 IGFBP4 IL6ST INHBB IQCB1 IQGAP1 IQGAP2 ITCH ITGAV ITGB1
ITGB5 JAK1 JUP KANSL3 KARS1 KCMF1 KCTD1 KDELR1 KDM2A KIF1B KIF3B KPNA6 KRT18 KRT19 KRT7 KRT8 LAMP2 LAPTM4B LARS2 LASP1 LBR LDHA LDHB LIN28B LLPH
LMNB1 LPP LRIF1 LRP10 LRP1B LRPAP1 LY6E LYN MACROD1 MAML2 MAP2K2 MAP3K14 MAP4K4 MAP7 MAPK1 MAPKAP1 MARCHF7 MARK2 MARK3 MBOAT7 MCPH1 MDM2 MDN1 MECR MED12
MED27 MESD MGST2 MISP MKNK2 MKRN1 MLLT10 MMP24OS MPG MPP3 MRPS18B MSN MUSK MYBL2 MYEOV MYH9 MYL6 MYO18A MYO1B MYOF MZT2B NAA50 NAB1 NABP2 NAMPT
NCKAP1 NCOR1 NDC1 NEK11 NEK8 NF1 NFE2L2 NFIB NFX1 NHLRC2 NLGN4Y NOTCH2 NOTCH3 NPDC1 NRCAM NUCB1 NUP214 OPN3 OSGIN2 PA2G4 PALLD PAPOLA PARD3 PARP1 PCYOX1
PDCD5 PDCD6IP PDIA6 PDLIM5 PFN1 PHGDH PHPT1 PIGM PIK3R1 PIP5K1A PKM PLCE1 PLCXD2 PLEKHA1 PLK2 PLPP1 PM20D1 POLE POLE2 POLR2L POTEF PPME1 PPP1R14B PPP3CA PPP6R2
PRDX1 PRDX5 PRKAG1 PRMT3 PRPF38B PRPSAP2 PRRC2B PRRC2C PSMC4 PSMD1 PSMD3 PTMA PTPN14 PTPRD PUS7 RAB10 RAB33B RBBP5 RBM47 REPS1 RFX7 RGS17 RNASEK RNF168 RNF19A
RPL18 RPL27 RPL27A RPL30 RPL31 RPL37A RPLP1 RPLP2 RPS11 RPS12 RPS19 RPS2 RPS24 RPS29 RPS5 RPS6 RPS6KC1 RPS7 RRM2 RTN4 RTTN S100A10 S100A11 S100A4 S1PR3
SAMD8 SART3 SCARB1 SCD SCFD2 SDC1 SEC31A SEC61A1 SEMA3A SEMA3C SEPTIN9 SETX SFTPA2 SGTB SH3PXD2A SIPA1L1 SLC25A5 SLC2A6 SLC35B4 SLC39A7 SLC39A8 SLC45A4 SLC67A1 SLC7A11 SLC7A5
SLC7A7 SLFN5 SMAD3 SMARCA5 SND1 SNRPD2 SOAT1 SOD1 SORT1 SOS1 SPAG16 SPINT2 SPTAN1 SRFBP1 SSR2 SSRP1 ST8SIA4 STARD13 STK38 SUCLA2 SUCLG1 SUGT1 SUMF2 SUPT6H SUZ12
SYNE1 SYNRG SYS1 SYT1 SYT13 TACR1 TADA2A TAF7 TAGLN2 TANGO6 TAOK1 TASOR2 TASP1 TBC1D9B TCERG1 TIMELESS TIMM50 TLK1 TLN1 TM4SF20 TMEM184C TMEM245 TMEM260 TMOD3 TMSB10
TMSB4X TNFAIP1 TNFAIP8 TNK2 TNPO1 TOB1 TPM3 TPM4 TPR TRAM1 TRIM28 TRIM38 TUBA1B TUBB TXLNG U2SURP UBB UBE2N UBL4A UBR4 UGDH UGP2 USF2 USP47 USP7
USP9X UVRAG VDAC2 VIM VOPP1 VPS53 VPS72 WDR45 WNT7B WWC1 XPO5 YBX1 YBX3 YWHAB ZBTB11 ZC3H3 ZC3H4 ZC3HAV1 ZFAND5 ZMAT4 ZNF655 ZNFX1 ZZZ3

Down-regulated or lower (499):
AKAP12, UBR5, CNOT2, TTL, TCF7L2, THSD4, ZFAND3, FMNL2, UTRN, CACNA2D1, CD44, YWHAQ, ECPAS, MAP1B, ATM, FNDC3B, ENSA, ST3GAL3, ARHGAP26, FGA, NPRL3, EIF4A1, RAB22A, SLC39A11, ATAD2B,
SEPTIN10, EIF4E, NUP160, HERC2, MYO10, LGR4, DTNBP1, CPNE4, PHACTR4, DSCAM, NRG1, TRIP12, UBTF, TPST1, PARVB, KIF18B, SLC22A3, ST6GAL2, CACNA1D, RAPGEF1, NAP1L1, USP48, MFF, JMJD1C, IDE,
EML4, GON4L, CLIP1, MACF1, LATS1, ANXA4, STRBP, IARS1, SMG6, XPR1, PITPNA, HM13, ZBTB38, VKORC1L1, PARVA, RNF213, PDIA5, CAMK1D, PTK2, PNISR, THRB, ACTG1, RALGAPA2, KYNU, CSNK2A2,
FZR1, ITGA3, PTPRM, MAP3K3, BIRC6, STIM2, NTN4, THADA, PCM1, LMNA, PAN3, PPP2CB, NCOA1, TGM2, FDPS, ZBTB20, EFNA5, HDGFL3, GATAD2B, PMEPA1, FCHSD2, SNTB2, LEO1, IFT74, UBE2K,
DIP2B, SCAP, CERS6, ERICH1, ATF7IP2, UGGT1, FCGBP, YWHAE, FBXL20, SLC25A2, TLK2, WWOX, SIPA1L3, NBEA, MPZL1, TACC2, NOSTRIN, ABCC3, ARHGEF12, PCED1B, VPS13B, COMMD1, KIF16B, SUMF1, PHLPP1,
SRBD1, ASH1L, TSEN2, PNKP, ATP11A, AKAP9, NCOA2, RAB1A, HECTD4, PTPN4, MIA2, WSB1, CYRIB, PDE8A, TRIO, ZNF609, OGA, DCAF7, PPCDC, ANKIB1, CCDC18, EMP2, CTSL, CMIP, SQSTM1,
TMEM156, MAML3, ATXN2, SMURF2, GCC2, CSGALNACT1, NUMB, RNF4, GNE, UBXN4, SENP6, NFATC2IP, TFPI, TCF12, TP53, LRP6, PDIA4, DHX57, ETHE1, STX8, LPGAT1, PRKCI, SLC25A37, PRAG1, MLPH,
UNC13A, LLGL2, MAGI3, LARGE1, BCAS3, VPS54, SLC12A2, PRKCA, RPRD2, ZCCHC7, ADGRL1, RBL1, CHCHD3, PAFAH1B1, AKT3, RICTOR, PRKCSH, TAF15, TENT4B, TRPC1, GPCPD1, DRC8, PRKRIP1, SMG7, PITPNC1,
ARFGEF3, UROS, RNF103-CHMP3, EHBP1, IGFBP3, TBXAS1, MRPL13, GSR, TATDN1, LUC7L, SERINC5, MEIS3, NPAS2, TMTC2, PER2, DCAF10, NOL11, DCAF6, EYA3, WDR43, TFDP2, RBM14-RBM4, R3HDM1, BAIAP2L1, CHD9,
ERGIC1, SPG7, NDUFS1, TTC28, NUFIP2, ABL1, ERC1, CENPK, UBAP2, TNRC6A, RBM39, SRGAP1, RNF138, PIN4, RBM41, BICC1, SMARCAD1, AKAP13, CRIM1, ITFG1, LTBP4, GLG1, UBE2E2, RPS16, ATOSA,
GPATCH2, SLC15A4, MCU, SUPT3H, EPC1, RPL28, ABCC4, NRIP1, ATP13A3, BRAF, MTCH2, FARP2, GMDS, PLCB4, RAD21, AHI1, EVL, CALU, LIPH, NCOR2, PUM2, MALT1, SHANK2, PLEKHA5, SVIL,
ODR4, KDM5B, SIK3, GPS2, ANKRD27, ETF1, PRKD3, NFIA, CDC42BPB, KANSL1, TBC1D8, NFAT5, CEP112, ERBIN, UNC13B, MYO5A, PICALM, P4HB, PLCB1, ARHGAP12, MAP3K2, PDE10A, RBM3, CD55, CNTNAP3B,
CENPP, RNF38, SCAI, PABPC1, SKA2, STAG2, GIPC1, RORA, RERE, KIF13A, APP, PTPRF, ASAP1, SREBF1, VEZT, DGKD, ELF2, RNF115, PACS1, USP15, MORF4L1, EIF3A, COA1, KAT6B, RALGPS2,
TRIOBP, MRPS34, DIS3L2, TMEM63A, VTI1A, RNASE12, P4HA1, SRRM2, YME1L1, SLC25A43, ETFA, KIF23, SRPK2, SPATS2, GFPT1, FAM168A, NOP58, ATP1B1, RPL35A, PIKFYVE, NSMCE2, DTL, IGF1R, PTPN1, SLC38A1,
RRBP1, DNMBP, PLD5, KIFC3, ASXL1, INSR, ZNF207, MARCHF6, FLNB, PAPPA, MPHOSPH9, CDKAL1, FILIP1, IGF2BP2, RASAL2, ADCY8, ZNF618, IGF2BP1, RAB2A, EXOC6B, CHPT1, FARS2, TXN2, TUBD1, RBM23,
BCAR3, LGSN, USP36, ITPR2, LIMCH1, BRCA1, TMEM168, BASP1, DAPK1, KCNT2, RARRES1, IDS, IGF2BP3, AUTS2, MINDY2, CBFB, GPATCH8, TMC5, ANLN, TAOK3, RAI14, GATAD2A, ILF3, CDYL, SETD5,
ARHGEF28, CLTC, YIPF4, PPP2R3A, EBF1, WDFY3, PIK3CB, POLA1, ELOC, VMP1, RBM33, PLEKHA7, HIPK2, ATP1B3, LRPPRC, ZMYM2, DLG1, EFCAB14, PTPN12, ZBTB4, FOXP1, SNX5, B4GALT5, DOCK1, R3HDM2,
AOPEP, TXNRD1, LOC112694756, PDE4B, SLMAP, MZT2A, ATXN1, WNK1, HIP1, PLD3, WDR20, YAF2, CNKSR3, C5, BNIP3L, ALDH2, TMEM263, ELP4, TBL1X, CDC27, RAP1B, SEPTIN6, LIMD1, TTC19, SSH2,
ZNF638, ACBD3, PPIB, TTC7B, AVL9, HP1BP3, TOP3A, PBX3, GBE1, MPRIP, PPP6R3, EIF2AK2, VWA8, MICAL3, MUC5AC, WDPCP, MUC5B, MELK, NT5C2, KANK1, MTHFD1L, CUX1, RIN2, PDE4D, THSD7A,
NINL, TANC2, NCOA6, FAF1, SLC3A2, LMBR1, LSM14A, GGNBP2, MAP4K3, FN1, MIB1, MTUS1, AKAP10, RPLP0, AGAP1, SPIDR, NT5DC1, CADM1, BRIP1, PPP1R9A, SCMH1, PBX1, PCSK6, FBXO17

Set: A549 TAK-901 10NM 24H
